# H6pd KO mouse GSE10347 sample 629

Organism: Mus musculus
Source: Enrichr library Gene Perturbations from GEO
Set type: genes differentially expressed after knockdown, knockout, mutation or overexpression of the named gene
Resource: http://www.ncbi.nlm.nih.gov/geo/

Up-regulated or higher (293):
1110038B12Rik, 1700012D01Rik, 1700064N11Rik, 1700080G18Rik, 2310030G06Rik, 2310068G24Rik, 2410006H16Rik, 2610306M01Rik, 2810001A02Rik, 2810427A07Rik, 2900093K20Rik, 4632427E13Rik, 4633401B06Rik, 4833417J20Rik, 5930436O19Rik, 6430548M08Rik, 9530020I12Rik, 9630050E16Rik, A130012E19Rik, A930035D04Rik, Abra, Abracl, Adamtsl4, Agmo, Agpat2,
Agrp, Ahnak2, AI256396, Alb, Alpk3, Ankrd1, Apoa2, Apobr, Arid5a, Arxes2, Asic3, Asns, Atf5, Atf6, Atp1b4, AU020094, AU041474, Avil, AW050198, AY512938, B130052P14Rik, B4galt6, Bach2, BC020402, BC023969,
Bex1, Ca3, Caap1, Carns1, Ccdc122, Ccl27b, Ccpg1, Cd68, Cd74, Cdc50b, Cdh11, Cdkn1c, Cdr2, Cep290, Ces5a, Cfap36, Chlsn, Chmp1b, Chsy1, Cnpy3, Col7a1, Cpeb1, Creld2, Ctdp1, Ctss,
Cul7, Cytl1, D9Ertd256e, Dancr, Dcaf10, Dhcr7, Dhx57, Dipk1b, Dnajb9, Dse, Dsel, Dtymk, Dusp18, Dusp3, E030016H06Rik, E130006N16RIK, E230012J19Rik, Ear12, Echdc3, Egr2, Egr3, Eid1, Enah, Ephx1, Fabp7,
Faim, Fam13a, Fam241a, Fbxl4, Fkbp2, Fxyd7, Fzd10os, Gm11783, Gm13889, Gm14288, Gm17586, Gm2897, Gm3373, Gm8273, Gm9484, Gmpr2, Gpr34, Gprasp1, H2-Ea, H2-Eb1, H2ac23, Haus8, Hcfc1r1, Hebp1, Hectd2os,
Higd1a, Hnrnph3, Hspa2, Id1, Igsf1, Insig1, Ip6k2, Itga9, Kdm1b, Klf10, Klhl13, Kpna4, Lats2, Lgals3, Lig4, Lipo1, Llph, LOC100048884, LOC100505161, LOC106740, Lrp12, Lrrc42, Fez1, Macir, Mamdc2,
Manf, Map1a, Mcrip1, Megf10, Mest, Mettl1, Mettl9, Mgp, Mix23, Mki67, Mlh3, Atr, Mpeg1, Msh6, Mterf1a, Mthfd2, Mtpap, Mup7, Mustn1, Mvp, Mybph, Myh3, Myl12a, Mymk, Nat14,
Ndrg4, Niban1, Nmrk2, Nnmt, Nop58, Npm1, Npr3, Nqo1, Nt5c, Ntmt2, Nucb2, Nudt16, Nupr1, Orc6, Orm1, P3h2, Padi2, Panx1, Pbdc1, Pbk, Pbx3, Pde3b, Pex39, Phc1, Pla2g4a,
Plet1os, Pln, Plod2, Plpp5, Pmm1, Rbp4, Popdc3, Postn, Ppcs, Ppm1j, Ppp1r3d, Ppp2r3d, Psat1, Psmd5, Pth1r, Pycr1, Rabl3, Rap1gap, Rbis, Rbp1, Relb, Rfc3, Rgs19, Rhbdl1, Riiad1,
Rnf115, Ro60, Rpgr, Rpl12, Rpl14, Rpl17, Rpl36al, Rpl5, Rps19bp1, Rrad, Sat1, Scnm1, Scube2, Sec22b, Sec23b, Sec61g, Selenos, Serpina1a, Spp1, Six5, Slc12a4, Slc26a7, Slc33a1, Slc41a2, Slc47a1,
Slc7a5, Smim20, Smim3, Snhg26, Snhg4, Snhg6, Snhg8, Snord104, Snrnp35, Snrpa1, Spin4, Spsb4, Stmp1, Stoml1, Tasor2, Tceal3, Tceal7, Tecrl, Timp1, Tmem18, Tmem232, Tmem45b, Tnfrsf12a, Tpst1, Trib3,
Trit1, Trmt10a, Tsga10, Tstd2, Ttc8, Ttr, Uba5, Uchl1, Ufl1, Usp28, Vamp7, Vash2, Wsb1, Xlr3b, Yy2, Zfp65, Zfp930, Zfp994

Down-regulated or lower (307):
Hsbp1l1, Mrpl4, Acads, BC023105, LOC100045796, Bcat2, Macrod1, Abcb6, BC002189, Pgp, Tmem86a, Dnajc28, Atcayos, Dbt, Adamts8, Ubl7, Mospd1, Gstk1, Acy1, AW493563, Tmem69, Cib2, Itga10, Aspa, Asb15,
S100a8, Actn3, H2-T24, Noct, Arhgap10, Ryr1, Dusp14, Ankrd37, Asb14, Myoz1, Dis3l, Sh3rf2, AA409587, Dach2, AI987944, Sv2b, G6pc3, Fkbp5, Cyp2e1, Rragd, Mtss2, Ddit4l, Hsph1, Shisa2, Ppm1l,
Arrdc2, Ehhadh, Kif1c, Mknk2, Ifi35, B230214O09Rik, Mchr1, Gpx3, H3c14, Dnajb14, Ifrd2, Mettl21e, Pde4a, Msrb2, Dedd2, Plcd4, Pnpla7, Stom, Mrpl23, Homer1, Dhrs7c, Ptpn3, Tmem74b, Lrrc38, Gps2,
Etfbkmt, Mcf2l, Prkag3, Ampd1, Dysf, Ca14, Dnase1l1, Ivd, Suox, 5430421B17, Tecr, Folr2, Immp1l, Myh8, Klf15, Ube2d1, Abcb4, Ankrd9, Fsd2, Gm14057, Igfbp5, Gpt2, Ttc19, Lonrf1, Rrm2,
Magix, Plpp7, Vwa8, Snx12, Cst6, Pttg1, Mpv17l2, Eef2k, Epas1, Art5, Fcna, Vps52, Rbfox1, Sirt3, Ccng2, St3gal3, Bdh1, Net1, Tinagl1, Clec14a, Vrk3, Blnk, 1200016E24RIK, Clec3b, Trim13,
Por, 2310043L19Rik, Amd1, Sfi1, Phkg1, Fos, Agt, Crybg3, Acadsb, Adcy9, Slc30a2, Depp1, Alpl, H6pd, Aldh5a1, Rangrf, 2900002J02Rik, Klk1b9, Dglucy, 2310065F04Rik, Ak3, Mybpc2, Lbx1, Gpd1l, Dpp9,
Nr1d1, Pfkfb1, Maob, Leng1, Aldh4a1, 6720475J19Rik, Smim8, Mpped2, Tle1, Slc27a4, Hal, Moxd1, Alox12, Iigp1, Cacna1s, Slc25a34, Isyna1, 6430571L13Rik, Btg2, Selp, Alas2, 8430426J06Rik, Mapkapk3, Mcrip2, Tfrc,
Tmem160, Slc40a1, AW987390, Klk1b26, Fam78a, Hps4, Tmem37, Frzb, Emilin2, Tigar, Tcaim, Fhod3, C130057M05Rik, Mcpt2, Lrg1, Usp2, Uqcc5, Ptger1, Mad2l1bp, Clu, 1200015M12Rik, Slc22a3, Fzd4, Selenoo, Nprl3,
3930401B19Rik, Cdh22, Ago4, E430024C06RIK, Smco1, Fgl2, Sox6, BC062258, Gmnn, 2310040G07Rik, Gdpd1, 2610028H24Rik, Dnajc12, Casp12, Slc15a5, Ddit4, Mpi, Ppp2r5b, Uts2r, 5430414B19Rik, Cish, Exoc3l2, Ppm1k, S1pr1, Thsd1,
Adig, Snca, Myoz3, Khk, Hmgb3, Zfp36, Abhd8, Tst, LOC100505027, Ephb4, Gadd45g, Ptprr, Capn1, Mal, Sgo2a, Abcb8, Tango2, Ackr1, Pcyt2, Nfil3, Ppp1r14c, Mapk1ip1, B230219N05Rik, Crhr2, Abhd6,
St3gal5, Mrpl55, Egln3, Rhou, Gm17546, Sidt2, Sgk1, Lrtm1, Ces2c, Ncln, Atp1b2, Ecm1, Eepd1, AU018552, Gdpd3, 2900064B18Rik, Kcng4, Pnpo, Npl, Acot7, Pkdcc, Hjv, Hint2, Adprhl1, Kctd15,
Ccng1, Dgat2, Frat2, Tmem126a, Pde7a, Rab13, Pigbos1, Ppara, Aqp4, Ldhd, Actr3b, Cfap119, Amy1, Slc16a3, Ube2t, Tmem63a, Rcan2, Mcee, Plekhj1, Bltp2, H2-Q6, Pla2g12a, Grk2, Flot1, Zfp784,
2310014F06Rik, Anxa11, Bpnt1, Pak1, Fam171a1, Lyve1, Rhot2

Study: GSE10347
